Set: BRD-A23290232_westcort_VCAP_6.0_h_10.0_um
Species: Homo sapiens
Database: Harmonizome dataset LINCS L1000 CMAP Signatures of Differentially Expressed Genes for Small Molecules
Set type: small molecule perturbation
Association: gene-small molecule associations by differential expression of gene following small molecule perturbation
Measurement: gene expression by L1000 assay

Increased expression (26):
- AGTR1 (angiotensin II receptor type 1)
- ANKRD10 (ankyrin repeat domain 10)
- ASAH1 (N-acylsphingosine amidohydrolase 1)
- ATMIN (ATM interactor)
- CCND1 (cyclin D1)
- DSP (desmoplakin)
- FGG (fibrinogen gamma chain)
- HACD2 (3-hydroxyacyl-CoA dehydratase 2)
- HMGCS1 (3-hydroxy-3-methylglutaryl-CoA synthase 1)
- IDI1 (isopentenyl-diphosphate delta isomerase 1)
- INSIG1 (insulin induced gene 1)
- ITGA6 (integrin subunit alpha 6)
- ITM2A (integral membrane protein 2A)
- KRT14 (keratin 14)
- KRT5 (keratin 5)
- LYPLA1 (lysophospholipase 1)
- MAGEA3 (MAGE family member A3)
- MAGEA6 (MAGE family member A6)
- ME1 (malic enzyme 1)
- MSMO1 (methylsterol monooxygenase 1)
- NRIP1 (nuclear receptor interacting protein 1)
- S100A14 (S100 calcium binding protein A14)
- SRSF11 (serine and arginine rich splicing factor 11)
- TIMP3 (TIMP metallopeptidase inhibitor 3)
- TNFAIP3 (TNF alpha induced protein 3)
- TSPAN13 (tetraspanin 13)

Decreased expression (9):
IGFBP2, CD55, RGCC, NEFH, CNPY3, BMP4, AQP1, REC8, TMEM158
